Gene set: Lenalidomide (hemihydrate)_H4
Species: Homo sapiens
Database: Harmonizome dataset Tahoe Therapeutics Tahoe 100M Perturbation Atlas
Description: Lenalidomide (hemihydrate) perturbation in H4 cell line (Tahoe Therapeutics)
Set type: drug perturbation
Association: gene-drug perturbation associations by differential expression of gene following drug perturbation
Measurement: gene expression by RNA-seq

Increased expression (100):
- MT2A (metallothionein 2A)
- IGFBP3 (insulin like growth factor binding protein 3)
- PLOD2 (procollagen-lysine,2-oxoglutarate 5-dioxygenase 2)
- GAPDH (glyceraldehyde-3-phosphate dehydrogenase)
- GBE1 (1,4-alpha-glucan branching enzyme 1)
- SERPINE1 (serpin family E member 1)
- AKAP12 (A-kinase anchoring protein 12)
- B2M (beta-2-microglobulin)
- MT1X (metallothionein 1X)
- BACE2 (beta-secretase 2)
- PTPRD (protein tyrosine phosphatase receptor type D)
- HLA-B (major histocompatibility complex, class I, B)
- FAM13A (family with sequence similarity 13 member A)
- DTNA (dystrobrevin alpha)
- RBPJ (recombination signal binding protein for immunoglobulin kappa J region)
- PRELID2 (PRELI domain containing 2)
- SDK1 (sidekick cell adhesion molecule 1)
- PHLDA1 (pleckstrin homology like domain family A member 1)
- NDRG1 (N-myc downstream regulated 1)
- ITGA2 (integrin subunit alpha 2)
- IGF2 (insulin like growth factor 2)
- GLRX (glutaredoxin)
- ERO1A (endoplasmic reticulum oxidoreductase 1 alpha)
- STC1 (stanniocalcin 1)
- ITGB3BP (integrin subunit beta 3 binding protein)
- HIP1 (huntingtin interacting protein 1)
- CHD1L (chromodomain helicase DNA binding protein 1 like)
- HLA-A (major histocompatibility complex, class I, A)
- PITPNC1 (phosphatidylinositol transfer protein cytoplasmic 1)
- PDIA3 (protein disulfide isomerase family A member 3)
- RUNX1 (RUNX family transcription factor 1)
- MMP12 (matrix metallopeptidase 12)
- MAGI2 (membrane associated guanylate kinase, WW and PDZ domain containing 2)
- STAT3 (signal transducer and activator of transcription 3)
- CLEC1B (C-type lectin domain family 1 member B)
- RPL23 (ribosomal protein L23)
- HDAC9 (histone deacetylase 9)
- YEATS2 (YEATS domain containing 2)
- PFKFB4 (6-phosphofructo-2-kinase/fructose-2,6-biphosphatase 4)
- ARHGAP22 (Rho GTPase activating protein 22)
- RPL28 (ribosomal protein L28)
- PCBP2 (poly(rC) binding protein 2)
- SLC2A3 (solute carrier family 2 member 3)
- POFUT4 (protein O-fucosyltransferase 4)
- RPL37A (ribosomal protein L37a)
- LRRTM4 (leucine rich repeat transmembrane neuronal 4)
- GYS1 (glycogen synthase 1)
- FAM219A (family with sequence similarity 219 member A)
- TIMP1 (TIMP metallopeptidase inhibitor 1)
- ESYT2 (extended synaptotagmin 2)
- INSIG2 (insulin induced gene 2)
- GALNT18 (polypeptide N-acetylgalactosaminyltransferase 18)
- WWOX (WW domain containing oxidoreductase)
- ENO2 (enolase 2)
- RPS19 (ribosomal protein S19)
- SFXN1 (sideroflexin 1)
- NR3C1 (nuclear receptor subfamily 3 group C member 1)
- C3 (complement C3)
- KMT2E (lysine methyltransferase 2E (inactive))
- ZNF638 (zinc finger protein 638)
- ARFGEF3 (ARFGEF family member 3)
- AGPAT5 (1-acylglycerol-3-phosphate O-acyltransferase 5)
- SLC2A1 (solute carrier family 2 member 1)
- RELCH (RAB11 binding and LisH domain, coiled-coil and HEAT repeat containing)
- MYO1B (myosin IB)
- FGF13 (fibroblast growth factor 13)
- DOCK5 (dedicator of cytokinesis 5)
- NGLY1 (N-glycanase 1)
- NIBAN2 (niban apoptosis regulator 2)
- APLP2 (amyloid beta precursor like protein 2)
- CCL5 (C-C motif chemokine ligand 5)
- ZSWIM5 (zinc finger SWIM-type containing 5)
- STXBP1 (syntaxin binding protein 1)
- VEGFC (vascular endothelial growth factor C)
- HELZ (helicase with zinc finger)
- RPS8 (ribosomal protein S8)
- PYGL (glycogen phosphorylase L)
- KTN1 (kinectin 1)
- RPS12 (ribosomal protein S12)
- SRP54 (signal recognition particle 54)
- RHBDF2 (rhomboid 5 homolog 2)
- TRPC1 (transient receptor potential cation channel subfamily C member 1)
- RPL34 (ribosomal protein L34)
- NCOR2 (nuclear receptor corepressor 2)
- UBE2R2 (ubiquitin conjugating enzyme E2 R2)
- POM121 (POM121 transmembrane nucleoporin)
- MAF (MAF bZIP transcription factor)
- FHIP1A (FHF complex subunit HOOK interacting protein 1A)
- HERC3 (HECT and RLD domain containing E3 ubiquitin protein ligase 3)
- PRKRIP1 (PRKR interacting protein 1)
- CFAP96 (cilia and flagella associated protein 96)
- RPS20 (ribosomal protein S20)
- OXR1 (oxidation resistance 1)
- CUL4B (cullin 4B)
- SYNE2 (spectrin repeat containing nuclear envelope protein 2)
- HMGA2 (high mobility group AT-hook 2)
- COL23A1 (collagen type XXIII alpha 1 chain)
- POM121C (POM121 transmembrane nucleoporin C)
- NPTN (neuroplastin)
- ANKH (ANKH inorganic pyrophosphate transport regulator)

Decreased expression (100):
HSPA5, CXCL8, COL6A3, SLC7A11, TPM4, DST, MAP1B, FN1, EXT1, AHNAK, SEMA5A, FTL, GARS1, TMSB10, EGFR, SBF2, TNNC1, PTMA, CANX, CADM1, VIM, LDHA, CALR, HSP90AB1, FNDC3B,
INHBA, KCNMA1, HNRNPA2B1, TNS3, MAP4, ANXA2, SERPINH1, ZFAND3, PTPRG, TENM3, LOX, PABPC1, GRB10, KYNU, STK17A, HDLBP, LRRC49, VCL, TXNRD1, VMP1, RTN4, IGFBP5, COG5, MDM2, LYPD6B,
GFPT1, RRBP1, SCFD2, ALCAM, ERC1, COPB1, TTC3, CREB5, HSPA9, SQSTM1, BIRC6, ANKRD11, SEC24D, NF1, TAX1BP1, PDLIM5, SUPT3H, AFF4, FSTL1, LCORL, HIPK2, ASNS, AP3B1, JAZF1, POTEF,
CARS1, MICAL2, LMAN1, COL5A2, CARD16, USP34, MBD5, COPB2, CLIC4, FAM20C, GLIS3, ARL6IP1, TPST1, HSP90B1, ADARB1, NABP1, UBR4, GOLGA3, MBNL1, HNRNPH1, RAB1A, HIBADH, AHR, TRA2A, TNPO1
